Gene list: CRCGN015_HEPG2_48H:H16
Species: Homo sapiens
Database: Harmonizome dataset Carcinogenome Chemical Perturbation Carcinogenicity Signatures
Description: 2-(chloromethyl)pyridine.hcl 99.45 um perturbation at 48 h in HEPG2 (Carcinogenome)
Set type: small molecule perturbation
Association: gene-small molecule perturbation associations by differential expression of gene following small molecule perturbation
Measurement: gene expression by L1000 assay

Increased expression (68):
UBQLN2 CNPY3 ETS1 DCUN1D4 CCND1 ITGB5 PLAG1 IKZF1 TMEM50A DUSP6 STMN1 SIDT1 INF2 ADRB2 CD8A PHLDA2 TMEM80 RIPOR2 PRKCD POLR2M SYPL1 DRAP1 DNMT3A IKBKB VASP
NUSAP1 TNFAIP8 FOSL1 LSR TIPRL LGALS8 P2RY14 EZH2 DHPS PTER CNRIP1 P4HA2 TRIB1 FAT1 CD3E TRIM66 BZW2 LHPP SEMA3B ITGAL ITK SMTN CCDC88C EGR3 ANKRD36C
MINDY3 UBE2W STK38L HMGB3 ERCC2 TRIM6-TRIM34 CAPNS1 GPR88 DBN1 BICRAL ACAD10 IRF2 HIVEP1 GZMK ANKRD28 MYBPH ATP8A2 SYNGAP1

Decreased expression (59):
- CXADR (CXADR cell adhesion molecule)
- TM9SF3 (transmembrane 9 superfamily member 3)
- NUP85 (nucleoporin 85)
- LAP3 (leucine aminopeptidase 3)
- APOH (apolipoprotein H)
- KCTD2 (potassium channel tetramerization domain containing 2)
- GFOD1 (Gfo/Idh/MocA-like oxidoreductase domain containing 1)
- ALDH1A1 (aldehyde dehydrogenase 1 family member A1)
- MT1X (metallothionein 1X)
- IL17RB (interleukin 17 receptor B)
- RPS4Y1 (ribosomal protein S4 Y-linked 1)
- APOA2 (apolipoprotein A2)
- NGRN (neugrin, neurite outgrowth associated)
- ENOPH1 (enolase-phosphatase 1)
- BIRC2 (baculoviral IAP repeat containing 2)
- CNDP2 (carnosine dipeptidase 2)
- SMNDC1 (survival motor neuron domain containing 1)
- PDXDC1 (pyridoxal dependent decarboxylase domain containing 1)
- YTHDF1 (YTH N6-methyladenosine RNA binding protein F1)
- ACOX1 (acyl-CoA oxidase 1)
- LYRM1 (LYR motif containing 1)
- TF (transferrin)
- SLC38A12 (solute carrier family 38 member 12)
- ABCB6 (ATP binding cassette subfamily B member 6 (LAN blood group))
- RPN1 (ribophorin I)
- NAT9 (N-acetyltransferase 9)
- MTFR1 (mitochondrial fission regulator 1)
- C3 (complement C3)
- PPP2R5E (protein phosphatase 2 regulatory subunit B'epsilon)
- WDR45B (WD repeat domain 45B)
- SPINK1 (serine peptidase inhibitor Kazal type 1)
- DDX56 (DEAD-box helicase 56)
- IFIT3 (interferon induced protein with tetratricopeptide repeats 3)
- MRPS7 (mitochondrial ribosomal protein S7)
- CIB1 (calcium and integrin binding 1)
- PRCP (prolylcarboxypeptidase)
- DBI (diazepam binding inhibitor, acyl-CoA binding protein)
- AP1G1 (adaptor related protein complex 1 subunit gamma 1)
- MACO1 (macoilin 1)
- SAP30BP (SAP30 binding protein)
- C1R (complement C1r)
- C1S (complement C1s)
- POLR3E (RNA polymerase III subunit E)
- HMOX1 (heme oxygenase 1)
- CCNH (cyclin H)
- TARBP1 (tRNA guanosine 2 -O-methyltransferase TARBP1)
- SNTB2 (syntrophin beta 2)
- RNF4 (ring finger protein 4)
- WIPI1 (WD repeat domain, phosphoinositide interacting 1)
- TMED5 (transmembrane p24 trafficking protein 5)
- FBF1 (Fas binding factor 1)
- TBC1D2 (TBC1 domain family member 2)
- LOC102724560 (cystathionine beta-synthase like)
- CPE (carboxypeptidase E)
- POM121C (POM121 transmembrane nucleoporin C)
- DDIT4 (DNA damage inducible transcript 4)
- ZNF250 (zinc finger protein 250)
- CTRB1 (chymotrypsinogen B1)
- CFI (complement factor I)
